TPSD1
Homo sapiens, CM4AI KOLF21J CRISPRi Gene Perturbation Atlas, Harmonizome

Up-regulated genes (248):
A1CF, ABI3, ACOX2, ACSBG2, ADAM12, ADAM7, ADRB3, AGMO, ANXA1, ARPC2, ART1, ASB13, ASGR2, ASPN, B3GNT9, BEX3, BTNL8, BUB1B-PAK6, C13orf46, C1QL3, C1QTNF3, C20orf144, C6orf58, CALR3, CAPNS1,
CASQ2, CATSPERD, CCDC159, CCDC39, CCK, CCNA1, CD101, CD226, CD27, CD3E, CD70, CD79A, CD80, CD9, CDRT15L2, CENPK, CFHR4, CHCT1, CHIT1, CHL1, CLEC12A, CLEC1A, CLVS1, CNTN6, COBLL1,
COX8C, CSNK2A3, CT55, CXorf65, CYP2C19, DCT, DEK, DNAI7, DPYSL4, DRP2, DYDC1, EFCAB3, EIF2S3B, ELP4, ENTPD3, EPHA10, EPOP, ERAS, ETFB, F2, FAM151A, FAM240C, FAM90A26, FBXO8, FCN3,
FFAR4, FGF16, FGF21, FNDC9, FOXO4, FSHR, FYB1, GABRR2, GATA4, GBP6, GBX2, GDI2, GJC2, GLYATL1B, GMFG, GOLGA6D, GOLGA6L4, GOLGA8T, GPAT2, GPR22, GPR26, GREM1, GRHL3, GYPB, GYPE,
HMGCLL1, HTRA4, HUS1B, HYAL1, IDI2, IER3, IGFL3, IGSF11, IL17B, IL19, IL1A, INSM1, IQCN, ISX, ITGB4, IZUMO3, KAZALD1, KCNH4, KCNK7, KIF19, KLK6, KLLN, LCT, LGALS9, LMOD2,
LOC122539214, LOC124900192, LOC124903233, LOXHD1, LRATD1, LRRC37A3, LRRN4, LY6L, LY96, LYPD5, MAGEB16, MAGEC3, MAP3K6, MCM5, METAP2, MICOS13, MROH8, MS4A6E, MSRB2, MSX2, MYL11, NACA2, NGFR, NMU, NPFF,
NPIPA8, NR4A2, NYX, OAZ3, OLFML3, OLIG2, OR2L2, P2RY8, PABPC1, PACRG, PAQR6, PCDH8, PCDHA11, PCDHB8, PCDHGA12, PDCD1LG2, PLA2G4E, PNLIPRP2, POU2AF1, PPARGC1A, PPBP, PRDM7, PRDM9, PRR22, PRSS51,
RAB11B, RASA4, RFC1, RGL4, RIMBP2, RIMS3, RNASE6, RNASE9, RNF183, RNF222, RPH3A, RPS2, S100A5, SAA2, SACK1A, SCNN1D, SH2D1B, SLC10A3, SLC16A11, SLC25A10, SLC25A4, SLC25A6, SLC26A1, SLC26A4, SLC6A18,
SLCO1C1, SLFN12L, SNPH, SNTN, SOX2, SPACA5, SPACA9, SPEF1, SPI1, SPINK13, SPINT3, SPRR2D, SSTR1, ST6GALNAC1, STK11IP, SULT6B1, SV2B, SYTL5, TBX20, TBXT, TCERG1L, TCHH, TFEC, TG, TIGD3,
TLN2, TM4SF19, TMEM151A, TMEM275, TMIGD1, TMPRSS3, TNFRSF18, TNN, TOMM5, TRADD, TRAK2, TRHR, TRPV6, TTC36, U2SURP, VPS35, WFDC8, WFDC9, XAF1, XRCC5, ZBED11, ZBTB7B, ZNF680
